# Unstable Section Atherosclerotic Plaques GSE120521 1

Organism: Homo sapiens
Source: Enrichr library RNAseq Automatic GEO Signatures Human
Set type: genes differentially expressed between conditions of a GEO RNA-seq study

Up-regulated or higher (250):
CENPF, PDPN, TIAM1, S100A10, H4C9, PLBD1, TPRG1, H2BC13, PLCB1, H2BC12, GREM1, RPS6KA3, KNL1, FABP5P7, TNFSF10, MKI67, TLR8, GPD2, MMP12, FAM167B, ZWINT, BUB1B, SNX10, RP11-705C15.2, RASGRP3,
TASL, MATK, ACSL5, CCNB1, H3C7, CTSL, NABP1, IVNS1ABP, KMO, RGCC, DCSTAMP, LPXN, PACC1, DIP2B, IBSP, SKAP2, MELK, CXADR, H1-5, AC073850.6, TCN2, SEL1L3, MREG, STIM2, SHANK3,
PTPN22, SLC6A6, ASPM, H2BC18, LHFPL2, MAN1A1, APLNR, GPR65, GNA13, CEP55, SLC9A7, CD84, C1GALT1, GLA, TLR6, SDCBP, PARP4, RASGEF1B, GAB3, SLC16A6, NRP1, MMP9, CELSR1, SHTN1, CLEC5A,
UTP18, COLEC12, HSPA12B, RP5-1052I5.2, ZEB2, GAL, LCN10, IL1RN, OAS1, SLCO2A1, GM2A, ARL4A, CHST15, CEMIP2, RFX8, CMA1, NRP2, ATP2B2, NCEH1, TSPAN15, FXYD6, SLC31A2, HMMR, PAPLN, PRXL2B,
H3C12, ATP6V1A, DCANP1, MYO5C, DIRAS1, TM4SF19, ST18, SLC38A6, MPP1, MCTP1, FAM162B, SLC28A3, LIPA, LYVE1, PLIN2, ALOX5AP, CCRL2, NCAPG, TNC, FKBP15, VAV3, SULT1A4, TNFSF15, NLN, ABI3BP,
H2BC9, KIAA0319, FCER1G, GNPTAB, LCORL, DBI, IPMK, HVCN1, H2BC5, TNFRSF11A, CD79B, FZD5, RSPO3, H3C2, KIF24, H3C15, CH507-9B2.1, RALGAPA2, ATP6V1F, CYP1B1, SLC39A8, LPL, CBX2, H2AC14, PTGDS,
CEPT1, CSTB, CREG1, SVEP1, MALT1, PLK4, COL6A3, ADCY8, KIF11, CPSF1P1, BCAT1, CLEC1A, H3C14, BID, IFNGR1, LRRC8C, MMP7, MARCHF1, DERA, PIK3CG, ACP5, NDRG1, MDFIC, CERKL, H2AC16,
FANCI, CAPZA1, FAR2, TXNDC12, ZFP36L1, P2RY1, RNF13, DEPTOR, MBNL3, TYROBP, NPC1, EVI2B, HHEX, NUSAP1, TFEC, CDCA7, NRBF2, HPGD, F11R, KNTC1, ST3GAL5, ECT2, COMMD9, BLNK, ATP6V0D2,
IFI27, VNN1, ITGA6, CCR1, ANPEP, CCDC88A, CD36, NCAPH, CTSK, GPR183, RHOBTB3, BHLHE22, DDX60L, AFAP1L1, WWP1, TOP2A, GBP5, RCAN3, STEAP4, PECAM1, FABP4, ATP6V0C, MMP8, TM4SF19-DYNLT2B, H2AC12,
S1PR1, GPAT3, TIMP3, H2BC7, PLA2G7, ARHGEF3, CENPE, H3C11, RP1-34B20.21, ARL15, FABP5, ME2, DPP4, TMEM273, GRAP, CLEC7A, H4C13, FTL, CENPA, ZNF267, CD180, SPRING1, ZNF385A, H1-3, CDK1

Down-regulated or lower (250):
ACADL, ACTN4, ADCY5, ADCY6, ADRA1B, ALDH1B1, ANO1, ANXA3, AOC3, AQP1, ARHGEF10, ARHGEF25, ARHGEF26, ARHGEF9, ARVCF, ASAP2, ATOH8, ATP10A, ATP8B2, ATRNL1, BGN, CA9, CACNA1H, CAMK2G, CAP2,
CAVIN1, CAVIN3, CBX7, CCDC102A, CCDC8, CD151, CDH13, CDH2, CDR1, CITED4, CLEC18A, CNKSR3, CNN1, COL4A5, CPXM2, CRIM1, CSDC2, CTPS1, CTTN, CYB5R3, CYTL1, DAB2IP, DACT3, DBNDD2, DMPK,
DUSP26, EFEMP1, EFEMP2, EFS, EHD3, ELN, EPS8L2, ERBB2, EXT1, FADS2, FBLIM1, FBLN5, FEZ1, FGF1, FGF2, FGFR1, FHOD3, FIBIN, FNDC5, FOXC2, FOXL1, FSTL1, FSTL3, GADD45A, GALNT18,
GALNT2, GAPDHP40, GAS6, GATA6, GEM, GFPT1, GJA1, GMPR, GOLGA8N, GP1BB, GPAA1P2, GPR176, GRIK5, GRK5, GRM5, HABP4, HIP1R, HMCN1, HRCT1, HSPB1, HSPB8, IGFBP2, IGFBP3, IGFBP6, IGFBP7,
IGFBPL1, IGSF9B, ILK, INPP5A, INPP5F, IRAG1, ITGA3, ITGB1BP2, ITIH5, ITPR1, JPH2, KB-1433G4.1, KCNB2, KCNK6, KIF1C, KLHL30, KMT5A, KRT7, KRT86, LARP6, LDB3, LIMS2, LMOD1, MAGED2, MANSC1,
MAOB, MAP3K7CL, MAP6, MCAM, MEGF6, METTL24, MFAP4, MFGE8, MGARP, MICAL2, MPPED2, MRAP2, MTARC2, MTUS2, MXRA7, MYEF2, MYH10, MYH11, MYH9, MYL9, MYLIP, MYO18B, NALCN, NDEL1, NEXN,
NGF, NHS, NIBAN1, NOX4, NPR1, NPR3, NT5DC3, NTF3, NXPH3, OPTN, ORMDL3, OSBPL5, P3H3, PAM, PARM1, PBXIP1, PCDH7, PCSK7, PDGFA, PDLIM3, PDLIM7, PEAR1, PELI3, PKDCC, PKIG,
PLAGL1, PLCD3, PLEKHH2, PLXNB1, PPP1R12B, PPP1R13L, PPP1R14A, PPP1R3B, PRDM16, PRELP, PRKAA2, PRKG1, PTGIS, PXDC1, RAB23, RAMP1, RASL12, RBM20, REEP2, RGN, RIPK4, RP11-713H12.2, RP11-93M12.1, RSU1P3, RUSC2,
SCHIP1, SEPTIN5, SGCA, SHROOM3, SLC12A4, SLC14A1, SLC24A3, SLC25A4, SLC2A10, SLC30A3, SLC41A1, SMAD9, SMARCA1, SMARCD3, SMOC2, SNRPN, SNTA1, SNX25, SOWAHC, SPECC1, SPRY4, SPRYD3, SRPK3, STK38L, SUN1,
SVIL, SYDE1, SYNPO, TAGLN, TANC1, TBXA2R, TCEAL3, TEAD3, TGFB1I1, TINAGL1, TJP2, TMEM25, TMEM47, TNFRSF12A, TNS1, TPM2, TRABD2B, TRIP10, TRPC4, UBE2QL1, VASN, VCL, VIPR2, ZBTB45P1, ZBTB47

Study: GSE120521
